Organism: Homo sapiens
Source: Harmonizome dataset LINCS L1000 CMAP CRISPR Knockout Consensus Signatures
Set type: gene perturbation
Association: gene-gene associations by differential expression of gene A following perturbation of gene B
Measurement: gene expression by L1000 assay

Increased expression (249):
CST3, MAP7, PHACTR2, ZMIZ1, ACSL1, PCNA, ABAT, RHOB, CLPX, RGS5, SC5D, GRB14, AGT, RBPMS, LRIG1, ASPN, SELENOP, GNAS, AHCYL1, GOLM1, SERPINA1, ZBTB18, MAN2A1, H1-0, ELANE,
PTK2, MGRN1, DYNLL1, NOTCH2, BRD4, PCLAF, GAB2, GNA11, DNAJA3, CYP2B6, HSPB8, ZNF281, NAT1, CEP350, CHD9, NFATC3, PPL, HPN, KIF14, TCF4, ZBTB16, ADCY9, KRT18, CUX1, PDZK1,
TPSAB1, DHCR7, ADGRF5, AZU1, ZCCHC14, KIF5B, RASA4, GSTA1, EIF4G1, AKAP7, RFC5, RERE, MMP2, MN1, CDA, LRRFIP1, CBX1, TSC2, SPRR2B, ELN, KLF13, FGFR3, STK39, ATP13A3, CHD7,
KANK1, ADCY1, SIAH2, ZNF512B, CYFIP2, MTA1, SCD, TGFBR2, BGN, BBS1, EPHX1, TTC39A, MFHAS1, CPT1A, SLC27A2, SLC25A13, PLEKHA1, PDPK1, MAFB, DIXDC1, S100A12, CHKB, TSC22D2, CLU, LRP5,
ARID1A, PCP4, GOLIM4, TSPYL4, SIK3, NAV2, ADGRA3, ADIPOR2, SMC1A, FGG, SEC62, IRS1, HOXC6, SMARCC2, APOA2, APOH, SDC2, MYO5C, SLIT2, SLC46A3, ELP1, MS4A3, SLC35D1, SNTB1, TM7SF2,
CD9, CA12, HSPA4L, GPI, DHCR24, SIRT3, DPP8, SETBP1, NCOA6, EXPH5, TTR, CHPT1, CERS2, SERPINA6, CTSG, LAMA5, KIF11, KLF7, STC2, TENT5A, CCL2, MTCL1, PLAGL2, FOXO1, SLC26A2,
CEP55, HYOU1, AMOTL2, MPO, ARFGEF2, INSR, RAPSN, CADM1, TENT4A, ANKRD11, MAML1, PCDH9, IGF1, MYB, RTN4, USP47, SMAD7, YES1, BCL6, FUCA1, AREG, BTBD3, FRS2, MTUS1, SPRR1B,
ATXN7, KMT5B, MRPS30, PIAS1, NCOR2, ACAT1, ESF1, HSP90B1, SFTPB, TPD52L1, ACTN4, PLIN2, GRK5, PLTP, ESR1, CRTC3, DOCK9, COMP, RAPGEF5, MCOLN1, GEM, AFF1, PPP2R1B, TYMS, CREBZF,
CHSY1, MGLL, PLOD2, PLSCR4, ABCB4, AMACR, HNRNPR, SIDT2, PAXIP1, FASTKD5, ACSM3, ARL5A, SLC19A2, PSD3, TCERG1, RUFY3, RPS6KA5, C2CD5, SLC39A14, ANPEP, CES1, SOX12, ADGRL2, UBR7, UBXN7,
CPB1, CREBBP, CENPE, INPP5A, ZNF318, ALB, GLYR1, MPRIP, SLC19A1, AHSG, SLC3A1, FRY, DVL1, CDC42BPB, SLCO4A1, SLC29A1, ALDH1A1, EIF5B, SLC25A44, COL4A2, ZNF592, ANKRD10, PUM1, IMPA2

Decreased expression (250):
BAMBI, FCGBP, GRB7, ATF3, STK10, TSPAN8, MDK, ASS1, RARRES1, LXN, PTN, LPAR6, KRT19, GABRP, MMP7, BHLHE41, NVL, ABCG2, RGS10, S100P, ROBO1, MUC16, GYPC, FXYD3, TPM2,
AKAP12, SST, FXYD6, DDX11, COPS7A, ELF3, SLC4A4, CEP15, JPT1, SERPINB6, CSTA, PADI2, SSPN, NQO1, MME, CD48, CYBA, GSDMB, MLF1, CHAC1, SNAP25, MIA, GPM6B, SIRT5, EIF5A,
COLEC12, TSPAN1, ACTG2, ATF4, CASP1, LGALS13, SELENOW, MSMB, LCN2, NPTX2, FABP7, CLDN7, ZIC1, SKIC8, NEBL, SAT1, CDH1, CD59, RPS4Y1, CREB3L1, GPX1, TMEM14B, CD52, EVI2A, MRPS16,
COG7, TRIM36, INAVA, CNTN1, TUBB2A, ETHE1, ARID4A, STEAP1, LGALS1, CRABP1, ACP5, LGALS9, NID2, HEY1, LGALS3, SNCA, DDIT4, IFI16, ID3, IKBKE, TNFAIP2, SRPX2, LGALS4, MUC5AC, TCEAL2,
CD86, H2AC6, BPHL, RPP40, SERPINA3, NEFH, KRT7, IL2RG, ISG20, PYCARD, ITGB4, ABHD11, SNAI2, TXNIP, VWA5A, S100B, PTGER2, MUC5B, STMN2, SLC15A2, MEN1, TPM4, APOBEC3G, ITM2C, CXADR,
MAFF, LINC00623, C3, DRC9, EIF1AY, SERPINB1, ENOPH1, PHLDA2, NMRK1, CLIC1, IFITM1, NTS, CD58, TRIB2, CXCL8, PTPRN2, BLVRB, PLGRKT, ADD3, SLC44A4, PMP2, GPR137B, CTSK, THBS1, DCN,
C1orf54, TFRC, CCL20, PHLDA1, CYP1B1, RTN2, SPOCK2, CXCL5, MUC4, RCAN1, FAIM, IER2, PITPNC1, NDN, NSG1, TRIM29, ACTA2, KRT23, MPHOSPH6, CCK, EIF4E2, NME5, BIRC3, SERPINB9, H1-2,
BPGM, LSP1, ADSL, CHODL, COMMD3, F3, ADRA2A, AP1M2, IVNS1ABP, GNPTAB, ALDH5A1, MMP12, NPIPB3, PSMB9, SEMA5A, TESC, KCNN4, GPX2, P4HA1, ACP3, OSR2, ALAS2, DOK5, INA, MLX,
EIF3I, APOC2, MARCKS, CALB1, DCUN1D4, MAL, TMEM35A, RPL23AP7, CD300A, CUTA, TMC5, TAGLN2, CAMK2N1, PAMR1, FOXF2, RCBTB2, WFDC1, MINDY3, TBC1D31, BCAS3, COL21A1, UPP1, RAMP1, WNT5A, SPINT2,
MUC2, DNAJC7, ZNF593, CTSS, RHOC, IER5, PDGFRA, MRPS7, MB, ASNS, GCNT3, PGAP3, AP1S1, REG1A, LSM2, PPIE, TAGLN3, SYNM, KDM5D, CFH, DHRS3, TRAPPC3, ADH5, RPL10, POPDC3

Set: GALNT10
polypeptide N-acetylgalactosaminyltransferase 10. This gene encodes a member of the GalNAc polypeptide N-acetylgalactosaminyltransferases. These enzymes catalyze the first step in the synthesis of mucin-type oligosaccharides. These proteins transfer GalNAc from UDP-GalNAc to either serine or threonine residues of polypeptide acceptors. The protein encoded by this locus may have increased catalytic activity toward glycosylated peptides compared to activity toward non-glycosylated peptides.[provided by RefSeq, Apr 2010] (NCBI Entrez Gene Database, 55568)
Link: https://ncbi.nlm.nih.gov/gene/55568
